Set: CPC006 CORL23 6H-ym-155-0.31
Species: Homo sapiens
Database: Enrichr library LINCS L1000 Chem Pert
Set type: genes differentially expressed after treatment with a drug or compound
Resource: https://clue.io/

Up-regulated or higher (112):
- NOX5 (NADPH oxidase 5)
- AQP1 (aquaporin 1 (Colton blood group))
- ATP11A (ATPase phospholipid transporting 11A)
- REEP4 (receptor accessory protein 4)
- ITGA8 (integrin subunit alpha 8)
- AMDHD2 (amidohydrolase domain containing 2)
- BCLAF1 (BCL2 associated transcription factor 1)
- LAP3 (leucine aminopeptidase 3)
- FN1 (fibronectin 1)
- SMNDC1 (survival motor neuron domain containing 1)
- SOX11 (SRY-box transcription factor 11)
- EDEM3 (ER degradation enhancing alpha-mannosidase like protein 3)
- SMYD3 (SET and MYND domain containing 3)
- ADAMTS7 (ADAM metallopeptidase with thrombospondin type 1 motif 7)
- APMAP (adipocyte plasma membrane associated protein)
- JPT2 (Jupiter microtubule associated homolog 2)
- PLXNA1 (plexin A1)
- CALM1 (calmodulin 1)
- ARID5B (AT-rich interaction domain 5B)
- NPR2 (natriuretic peptide receptor 2)
- NPTX1 (neuronal pentraxin 1)
- PSME4 (proteasome activator subunit 4)
- PSIP1 (PC4 and SRSF1 interacting protein 1)
- ATP2B3 (ATPase plasma membrane Ca2+ transporting 3)
- ATP1A1 (ATPase Na+/K+ transporting subunit alpha 1)
- ALMS1 (ALMS1 centrosome and basal body associated protein)
- ARHGAP35 (Rho GTPase activating protein 35)
- CACNA1I (calcium voltage-gated channel subunit alpha1 I)
- BRD3OS (BRD3 opposite strand)
- CBLL1 (Cbl proto-oncogene like 1)
- DNAI2 (dynein axonemal intermediate chain 2)
- CAV1 (caveolin 1)
- AP2S1 (adaptor related protein complex 2 subunit sigma 1)
- NPTN (neuroplastin)
- GPR22 (G protein-coupled receptor 22)
- C11orf71 (chromosome 11 open reading frame 71)
- AASS (aminoadipate-semialdehyde synthase)
- NOX4 (NADPH oxidase 4)
- CACNG5 (calcium voltage-gated channel auxiliary subunit gamma 5)
- EDA (ectodysplasin A)
- HOMER2 (homer scaffold protein 2)
- CALU (calumenin)
- RPAIN (RPA interacting protein)
- ABCD3 (ATP binding cassette subfamily D member 3)
- SPDL1 (spindle apparatus coiled-coil protein 1)
- GYPA (glycophorin A (MNS blood group))
- MFNG (MFNG O-fucosylpeptide 3-beta-N-acetylglucosaminyltransferase)
- BLK (BLK proto-oncogene, Src family tyrosine kinase)
- COPZ2 (coat protein complex I subunit zeta 2)
- ATP2C1 (ATPase secretory pathway Ca2+ transporting 1)
- CENPS (centromere protein S)
- CACNG4 (calcium voltage-gated channel auxiliary subunit gamma 4)
- CAPN10 (calpain 10)
- CDC40 (cell division cycle 40)
- KDM3A (lysine demethylase 3A)
- ATAD2 (ATPase family AAA domain containing 2)
- HLA-DRA (major histocompatibility complex, class II, DR alpha)
- NUDT21 (nudix hydrolase 21)
- ARHGAP28 (Rho GTPase activating protein 28)
- ESR1 (estrogen receptor 1)
- PRCP (prolylcarboxypeptidase)
- CAV2 (caveolin 2)
- GPR107 (G protein-coupled receptor 107)
- BATF (basic leucine zipper ATF-like transcription factor)
- UTP14A (UTP14A small subunit processome component)
- DDX31 (DEAD-box helicase 31)
- LAMB4 (laminin subunit beta 4)
- EN1 (engrailed homeobox 1)
- HOXB8 (homeobox B8)
- WSB2 (WD repeat and SOCS box containing 2)
- UBE2C (ubiquitin conjugating enzyme E2 C)
- UTP25 (UTP25 small subunit processome component)
- CHD8 (chromodomain helicase DNA binding protein 8)
- HNF4G (hepatocyte nuclear factor 4 gamma)
- SMC3 (structural maintenance of chromosomes 3)
- PTPRF (protein tyrosine phosphatase receptor type F)
- ARHGAP33 (Rho GTPase activating protein 33)
- ABHD2 (abhydrolase domain containing 2, acylglycerol lipase)
- TMEM230 (transmembrane protein 230)
- APOE (apolipoprotein E)
- CA12 (carbonic anhydrase 12)
- GOLGA1 (golgin A1)
- SLC26A1 (solute carrier family 26 member 1)
- EXT1 (exostosin glycosyltransferase 1)
- AAK1 (AP2 associated kinase 1)
- CARMIL1 (capping protein regulator and myosin 1 linker 1)
- CST8 (cystatin 8)
- KLHL26 (kelch like family member 26)
- ARMC1 (armadillo repeat containing 1)
- PPIL2 (peptidylprolyl isomerase like 2)
- DSG2 (desmoglein 2)
- ABCA5 (ATP binding cassette subfamily A member 5)
- ATP5MJ (ATP synthase membrane subunit j)
- RAD51C (RAD51 paralog C)
- HEMK1 (HemK methyltransferase 1, mitochondrial release factors N(5)-glutamine)
- ACTL7A (actin like 7A)
- KLK13 (kallikrein related peptidase 13)
- ZNF148 (zinc finger protein 148)
- CD44 (CD44 molecule (IN blood group))
- UBQLN2 (ubiquilin 2)
- CHD7 (chromodomain helicase DNA binding protein 7)
- WASHC3 (WASH complex subunit 3)
- TMEM106C (transmembrane protein 106C)
- APOOL (apolipoprotein O like)
- ADAMTS8 (ADAM metallopeptidase with thrombospondin type 1 motif 8)
- CDC14B (cell division cycle 14B)
- FAIM (Fas apoptotic inhibitory molecule)
- DGKE (diacylglycerol kinase epsilon)
- WNT7A (Wnt family member 7A)
- ITGB5 (integrin subunit beta 5)
- CCDC59 (coiled-coil domain containing 59)
- PKLR (pyruvate kinase L/R)

Down-regulated or lower (35):
AAGAB, ADAM23, AKR1C1, ANGPT2, ARL3, ATN1, AURKA, BAIAP3, C2orf72, CCDC198, CDK17, CDKL3, CENPC, CRYZ, CYLD, DLGAP1, FGFR3, FKBP1A, GABRR2, HESX1, INO80B, KIF22, KNG1, KRIT1, LPGAT1,
MAP4K5, MELK, MISP, PHGDH, PNLIPRP1, PPP1R13B, RUVBL1, SEC63, SFRP1, SUGCT
